Set: oxetacaine-1903
Species: Homo sapiens
Database: Harmonizome dataset CMAP Signatures of Differentially Expressed Genes for Small Molecules
Set type: small molecule perturbation
Association: gene-small molecule associations by differential expression of gene following small molecule perturbation
Measurement: gene expression by microarray

Increased expression (99):
GRK5, RPL7, GMIP, HERPUD1, SBNO1, MAGEA3, ZNF408, AXIN1, COL4A5, CHAC1, ZNF710, FAF1, TP53TG1, KCNAB2, YTHDC2, INTS15, TRIM68, SIGLEC15, SLC25A44, PLPP1, LDLR, ADAMTS3, HACD1, ZNF292, C2CD2L,
FDFT1, F3, RAB40B, PHKG2, STX1A, ATP13A1, MTF1, SH3TC2, HNRNPA1, USF2, SLC16A7, CEBPG, TOR4A, CD53, PCMTD2, SRC, KLHL21, KDM4B, NACA, ZNF395, SREBF2, PRRC2A, DUSP6, ALG13, MOAP1,
BSCL2, GANAB, DUS2, RNFT2, KCTD13, KLF12, RPS11, MTMR4, GFER, HMGCS1, KDM5A, PLXNB2, INPP5B, TAP2, RSBN1, SEMA3F, RNF123, NSUN5P1, IGKV1D-13, SCD, SLC12A8, SQLE, SCPEP1, MAN1B1, ABHD6,
PRY, PBXIP1, MTMR2, GATAD2A, CDK12, KPTN, CDC27, RUSC2, C1QL1, DNAJB9, MICALL1, ARSJ, PGS1, ZNF318, LOC647070, INSIG1, IGHG1, SETD2, CLDN3, SP3, SGSM3, MSMO1, BCL11A, TSC2

Decreased expression (100):
- SNRPF (small nuclear ribonucleoprotein polypeptide F)
- TSPYL4 (TSPY like 4)
- PPP1CC (protein phosphatase 1 catalytic subunit gamma)
- PPP6R3 (protein phosphatase 6 regulatory subunit 3)
- TBCCD1 (TBCC domain containing 1)
- TSEN2 (tRNA splicing endonuclease subunit 2)
- CNN3 (calponin 3)
- CRYZ (crystallin zeta)
- ZNF217 (zinc finger protein 217)
- TFB2M (transcription factor B2, mitochondrial)
- CEP85 (centrosomal protein 85)
- LZTR1 (leucine zipper like post translational regulator 1)
- RPS17P5 (ribosomal protein S17 pseudogene 5)
- PARPBP (PARP1 binding protein)
- NAA16 (N-alpha-acetyltransferase 16, NatA auxiliary subunit)
- RDH14 (retinol dehydrogenase 14)
- AUNIP (aurora kinase A and ninein interacting protein)
- LSM6 (LSM6 homolog, U6 small nuclear RNA and mRNA degradation associated)
- CYP27A1 (cytochrome P450 family 27 subfamily A member 1)
- EIF2AK3 (eukaryotic translation initiation factor 2 alpha kinase 3)
- TM9SF2 (transmembrane 9 superfamily member 2)
- HS3ST3A1 (heparan sulfate-glucosamine 3-sulfotransferase 3A1)
- DCK (deoxycytidine kinase)
- FBXW12 (F-box and WD repeat domain containing 12)
- IRS1 (insulin receptor substrate 1)
- CCNB2 (cyclin B2)
- CDH3 (cadherin 3)
- ABLIM3 (actin binding LIM protein family member 3)
- ENTPD3 (ectonucleoside triphosphate diphosphohydrolase 3)
- BMI1 (BMI1 proto-oncogene, polycomb ring finger)
- SOAT1 (sterol O-acyltransferase 1)
- STXBP1 (syntaxin binding protein 1)
- QDPR (quinoid dihydropteridine reductase)
- UBA5 (ubiquitin like modifier activating enzyme 5)
- DCUN1D1 (defective in cullin neddylation 1 domain containing 1)
- FRG1 (FSHD region gene 1)
- TGFBRAP1 (transforming growth factor beta receptor associated protein 1)
- ZCCHC8 (zinc finger CCHC-type containing 8)
- NAA50 (N-alpha-acetyltransferase 50, NatE catalytic subunit)
- ACADM (acyl-CoA dehydrogenase medium chain)
- SLC36A1 (solute carrier family 36 member 1)
- ANXA3 (annexin A3)
- NDUFB5 (NADH:ubiquinone oxidoreductase subunit B5)
- MAD2L1 (mitotic arrest deficient 2 like 1)
- RIT1 (Ras like without CAAX 1)
- NEK4 (NIMA related kinase 4)
- LACTB2 (lactamase beta 2)
- THOC7 (THO complex subunit 7)
- GGCT (gamma-glutamylcyclotransferase)
- ATG14 (autophagy related 14)
- NMI (N-myc and STAT interactor)
- ARL5A (ARF like GTPase 5A)
- PRSS2 (serine protease 2)
- PRCP (prolylcarboxypeptidase)
- MYL12A (myosin light chain 12A)
- GLTP (glycolipid transfer protein)
- SPAG16 (sperm associated antigen 16)
- ZNF587 (zinc finger protein 587)
- CROT (carnitine O-octanoyltransferase)
- SECTM1 (secreted and transmembrane 1)
- CUEDC2 (CUE domain containing 2)
- RAB9A (RAB9A, member RAS oncogene family)
- ABHD3 (abhydrolase domain containing 3, phospholipase)
- RANBP6 (RAN binding protein 6)
- RPL34 (ribosomal protein L34)
- CINP (cyclin dependent kinase 2 interacting protein)
- GSDME (gasdermin E)
- H4C3 (H4 clustered histone 3)
- CPOX (coproporphyrinogen oxidase)
- JADE3 (jade family PHD finger 3)
- TTI1 (TELO2 interacting protein 1)
- CASP8AP2 (caspase 8 associated protein 2)
- CEP15 (centrosomal protein 15)
- RFWD3 (ring finger and WD repeat domain 3)
- SLC35E3 (solute carrier family 35 member E3)
- PLOD3 (procollagen-lysine,2-oxoglutarate 5-dioxygenase 3)
- TSPAN13 (tetraspanin 13)
- TENT5A (terminal nucleotidyltransferase 5A)
- ARAF (A-Raf proto-oncogene, serine/threonine kinase)
- BCL10 (BCL10 immune signaling adaptor)
- TRIM16 (tripartite motif containing 16)
- BAP1 (BRCA1 associated deubiquitinase 1)
- ZDHHC7 (zDHHC palmitoyltransferase 7)
- PARG (poly(ADP-ribose) glycohydrolase)
- RPRD2 (regulation of nuclear pre-mRNA domain containing 2)
- KIF11 (kinesin family member 11)
- PLCD1 (phospholipase C delta 1)
- MACROD1 (mono-ADP ribosylhydrolase 1)
- MYL12B (myosin light chain 12B)
- RAB5B (RAB5B, member RAS oncogene family)
- BEX1 (brain expressed X-linked 1)
- DOCK1 (dedicator of cytokinesis 1)
- STAU2 (staufen double-stranded RNA binding protein 2)
- LGMN (legumain)
- NHEJ1 (non-homologous end joining factor 1)
- CTNNB1 (catenin beta 1)
- UTP11 (UTP11 small subunit processome component)
- CFL1 (cofilin 1)
- STXBP3 (syntaxin binding protein 3)
- NUCLEOLIN (nucleolin multifunctional protein)
